TP53 MUTATION HUMAN GSE27157 CREEDSID GENE 3046 UP
Homo sapiens, ChEA3 benchmark signatures

Content: genes that go up after a single transcription factor is knocked out, knocked down or overexpressed (GEO study)

Genes (132):
RPL34, TFF3, COX8A, ENO1, S100A4, NFKBIA, DDX60, RPS3, ALDOA, S100A14, ST6GALNAC1, HNRNPA3, RPL10, PGK1, HEPH, HMGN2, SDR16C5, MT-ATP6, TSPAN13, IFITM3, SQOR, HLA-F, FTH1P5, ANXA2, RPL37A,
HLA-J, MT1F, COX7C, TFF1, S100A6, MT1E, RPS4X, SERPINA1, CYSTM1, GPRC5A, UQCRQ, MMP1, BTN3A2, IFI6, RPL13, FOS, COX6A1, RPS29, RPL26, RPS11, HBB, PLOD2, MT1HL1, DUSP1, HUWE1,
TSPAN1, LGALS3BP, IFI27, MT2A, LYZ, CYP3A5, PIGR, SLC25A5, ACTG1, EEF1A1P9, LDHB, B2M, TAP1, CXCL8, KRT8, IGLL3P, SETP4, GSKIP, AGR2, AGR3, CA12, EGR1, RPL39, SUMO2, HLA-C,
TPT1, COL3A1, S100P, SERPINB1, HLA-E, CKS2, EEF1A1, COX7B, MT-CO1, HLA-B, MT1X, HSPA1A, RPL41, ADM, DCAF6, SSR4, LDHA, SFN, UBB, HLA-A, MMP12, SPINK4, HDAC1, MT-ND4, HBA1,
REG4, CEACAM5, PSME2, KRT18, TMSB10, IGHG2, HLA-G, OPHN1, GAPDH, NDUFA1, ID1, MT-ND3, CAPN2, FTH1, PGAM1, BEX3, CTSE, PARK7, H3-3B, FAU, MT-CO2, RPS23, ISG15, MMP3, PSMB9,
BST2, HMGN3, RPL23A, CD55, S100A16, BACE2, GLRX
